Organism: Homo sapiens
Source: Harmonizome dataset LINCS L1000 CMAP Signatures of Differentially Expressed Genes for Small Molecules
Set type: small molecule perturbation
Association: gene-small molecule associations by differential expression of gene following small molecule perturbation
Measurement: gene expression by L1000 assay

Increased expression (44):
- 1060P11.3
- ACAA2 (acetyl-CoA acyltransferase 2)
- ALOX5AP (arachidonate 5-lipoxygenase activating protein)
- AZGP1 (alpha-2-glycoprotein 1, zinc-binding)
- BNIP3 (BCL2 interacting protein 3)
- CA1 (carbonic anhydrase 1)
- CDC42 (cell division cycle 42)
- CDKN2A (cyclin dependent kinase inhibitor 2A)
- CRABP2 (cellular retinoic acid binding protein 2)
- CXCL8 (C-X-C motif chemokine ligand 8)
- DCN (decorin)
- DNAJB2 (DnaJ heat shock protein family (Hsp40) member B2)
- DNAJC12 (DnaJ heat shock protein family (Hsp40) member C12)
- DSTN (destrin, actin depolymerizing factor)
- FABP4 (fatty acid binding protein 4)
- GRIA2 (glutamate ionotropic receptor AMPA type subunit 2)
- HTATIP2 (HIV-1 Tat interactive protein 2)
- INHBA (inhibin subunit beta A)
- KRT14 (keratin 14)
- KRT18 (keratin 18)
- LGALS1 (galectin 1)
- MAP7 (microtubule associated protein 7)
- MLPH (melanophilin)
- NEAT1 (nuclear paraspeckle assembly transcript 1)
- NFATC3 (nuclear factor of activated T cells 3)
- NNMT (nicotinamide N-methyltransferase)
- PIP (prolactin induced protein)
- PRKACB (protein kinase cAMP-activated catalytic subunit beta)
- PTP4A1 (protein tyrosine phosphatase 4A1)
- QPCT (glutaminyl-peptide cyclotransferase)
- RGS2 (regulator of G protein signaling 2)
- S100A4 (S100 calcium binding protein A4)
- SCGB1D2 (secretoglobin family 1D member 2)
- SCGB2A2 (secretoglobin family 2A member 2)
- SEL1L3 (SEL1L family member 3)
- SLC16A6 (solute carrier family 16 member 6)
- SLC1A1 (solute carrier family 1 member 1)
- SLC38A1 (solute carrier family 38 member 1)
- SPINK2 (serine peptidase inhibitor Kazal type 2)
- TPD52 (tumor protein D52)
- TUBB2A (tubulin beta 2A class IIa)
- VCAN (versican)
- WFDC1 (WAP four-disulfide core domain 1)
- XBP1 (X-box binding protein 1)

Decreased expression (20):
AIM2, CAV2, CTSH, CXCL11, CXCL9, EPB41L2, GPX2, HMGCS1, IFI16, LDLR, MECOM, MEIS2, MPZL2, NPL, NR2F2, PLN, RAB2A, ROBO1, SCML1, ZFP36L1

Gene set: BRD-K31856043_-666_A375_6.0_h_10.0_um
